SA-25547
Homo sapiens, Harmonizome dataset LINCS L1000 CMAP Chemical Perturbation Consensus Signatures

Set type: small molecule perturbation
Association: gene-small molecule associations by differential expression of gene following small molecule perturbation
Measurement: gene expression by L1000 assay

Increased expression (2):
HMOX1, JUN
